Organism: Homo sapiens
Source: DSigDB
Evidence: expression signature from Connectivity Map microarrays

Down in PC3 cells (11):
ATP6V1A, DDX3X, EXOC5, GLUL, MAX, MTMR1, PXN, TAF9B, TMED2, UBA6, YWHAE

Up in PC3 cells (3):
EEF1D, NPEPPS, RPL14

Compound: cisapride
